# BAY1125976_NCI-H23

Organism: Homo sapiens
Source: Harmonizome dataset Tahoe Therapeutics Tahoe 100M Perturbation Atlas
Set type: drug perturbation
Association: gene-drug perturbation associations by differential expression of gene following drug perturbation
Measurement: gene expression by RNA-seq

BAY1125976 perturbation in NCI-H23 cell line (Tahoe Therapeutics)

Increased expression (100):
HSP90AB1 AKAP12 TPI1 TPM3 HSP90B1 HSP90AA1 MYH9 NAP1L1 RPS3 KRT18 TPM2 NPM1 VIM TMSB10 HSPD1 SET ENO1 HNRNPA1 DNAJC5 HNRNPA2B1 KTN1 RPS12 PTMA RPL37A SRRM2
PDIA3 PRKDC RPL3 CSDE1 EEF2 HSPA8 EIF5B BRD2 RPS17 DNAJA1 PPP1R15A HNRNPU RPS8 HYOU1 MYL6 CHD4 PTMS IPO7 TLN1 RPL23 LRPPRC EEF1G RPS27 CANX RPL26
NACA GOLGB1 EIF3A RPS19 SUPT16H RPS4X RPL17-C18orf32 PDIA4 PLEC FKBP4 HDGF CALR DSPP PSMA7 YWHAZ TSR1 MSH6 XPOT SYNE2 COPA RPL35 SUPT6H RPL36 DST CALM2
HNRNPH1 YBX1 SNRNP200 ASPH RPL18 SYNCRIP PKM NFE2L1 EPRS1 EIF4A1 RPS2 EIF1 PDIA6 HNRNPM CRY1 MT2A SPTAN1 RPL4 PA2G4 NARS1 MCFD2 SF3B2 CEP250 IER2 RPL27

Decreased expression (100):
GAPDH, THSD4, EGR1, IMMP2L, MCL1, OSMR, RICTOR, ZBTB20, TAS2R14, TM4SF1, ZFAND3, IGF1R, RAD51B, EXOC4, POLR2A, IGF2, PTK2, TANC2, SNX9, HMGA2, BIRC6, NF1, FBXO11, SMURF2, GRAMD1B,
ARID2, PHLDA1, SBF2, PTPN12, WSB1, CCNL1, NABP1, RPS21, SUPT3H, DNAH14, BCAS3, USP34, ZCCHC7, EXT1, SLC2A3, MKLN1, SRGAP1, KPNA4, EML4, RTN4, MTHFD1L, ATG7, NCOA7, TFPI, RPL35A,
AFF3, TFPI2, NIPBL, RPL38, SPRED2, CCDC91, PHLDB2, PCNX1, ZNF638, UBE2H, EXOC6B, CDK17, SMYD3, CSGALNACT1, N4BP2L2, GATAD2B, PRH1, TMEM131, BABAM2, THOC2, DENND1A, PHIP, RASAL2, TBC1D5, ATXN1,
RSRC1, FMNL2, ZMYND8, ARPC2, CMSS1, MMP12, TFDP2, PUM2, ASH1L, PDE10A, MED13L, BBX, SLC4A7, TLK1, PNPT1, ANKRD28, TTC28, TAOK1, CUX1, RPS15, BRAF, ATP5F1B, PHF21A, CAPZA1, ZNF292
